BRD-K86978618
Homo sapiens, Harmonizome dataset LINCS L1000 CMAP Chemical Perturbation Consensus Signatures

Set type: small molecule perturbation
Association: gene-small molecule associations by differential expression of gene following small molecule perturbation
Measurement: gene expression by L1000 assay

Increased expression (219):
NKX3-1, KAZALD1, CRISPLD2, ADAMTS2, TMC7, MATN3, MFAP2, RASAL2, PXDC1, PRF1, MUC1, BYSL, PJA1, ELN, TRH, PARN, KLRF1, GZMH, ALDH1A3, CRIP1, CLIC3, KLF12, URB1, NECAB3, PBX2P1,
TLE2, CLIC1, STOML1, NCR1, CD244, FBLN1, CD7, WNT11, PI3, ADAMTSL2, CTPS1, CYP26B1, STK32B, NEFH, SNRPB, ANXA11, G6PC3, EVA1B, FXYD7, KLK2, RING1, KRT37, TGFB1I1, PRRX2, TAX1BP3,
NUDT4, MCF2, LRP1, SPOCK3, GPC3, BACE2, ABHD14A, PYGO1, DDX52, SLC38A7, OLFML3, TMEM184B, CCDC92, TASP1, VWA1, PSEN2, MXRA8, LRRC32, THPO, HK1, SLC10A3, LYPD3, CD248, GABRA3, SLC49A3,
SCN1A, NCBP3, HOMER2, KL, FNDC8, PCOLCE, FBLN2, GSC2, CD160, ATG101, GOT2, GNLY, TGM1, PTPRU, KLRC3, FBXO7, PANK2, TRAPPC14, KRT12, CHAD, KERA, MAGEB1, GPX7, EPCAM, THNSL1,
GRM8, STX18, ST3GAL1, RNF17, KLK13, TGFBI, DKK1, NOTCH3, TRAPPC8, GP5, FRAS1, PACSIN3, GAS2, UBL4A, COL5A1, LAMB2, KRTAP1-1, OLFML1, KCTD15, WFDC1, MAGEC2, GREM2, SKI, DRC8, C3orf18,
COL6A2, ISLR, AKAP12, FGF3, CUL7, SMTN, KLK3, KRT16, SLC35F5, PGGHG, OLFML2B, STK39, SRCAP, CLCF1, OSBPL10, SLC2A6, PPRC1, SLC30A10, ATP9B, CHRD, TEX261, CALCA, TACSTD2, COL4A1, RIT2,
SV2C, VEGFA, KCNH1, TRMT61A, ASPSCR1, UPK3A, IRGC, GALNT2, TGFB3, IL26, LAMC3, SHH, ZNF423, NME8, TEX28, SMYD2, PPP1R11, NT5DC2, ADRA2C, TRIP10, RAMP2, IL21R, MAL, PRKD1, AMDHD2,
DUSP14, TYRO3, ESRRB, VGLL1, DDX4, GRSF1, MAP4K5, TNFRSF12A, GRIK4, JUNB, ALG3, DACT1, DDX21, PAPPA2, CILK1, CACNA1G, ACP3, DLX5, CHST2, SCN7A, COL4A2, DOCK5, LSR, TNFAIP2, EIF4E,
CCNE1, MOS, TMPRSS2, CYB5R2, TAPBP, MPRIP, LIF, MSMB, OR2F2, FABP3, NXPE3, LTBP4, PDX1, NKG7, SIX2, LINC01565, ZC3H12A, SRPRA, ARF3

Decreased expression (185):
SP100, MYB, FOXN2, ARL6IP5, MS4A6A, CSNK1A1, NTSR2, SYPL1, CEP350, PRRC1, RNF139, EAF2, DNAH6, EDEM3, RC3H2, IFIH1, LRRC8D, ASF1A, PLSCR1, GPBP1L1, CEP15, BDH1, CBR1, SMAD5, SCAMP1,
IFNGR1, LRRC37A3, BMX, TMEM47, HSP90B2P, API5, RNF115, CHST4, CYB5R4, SEC62, HSP90AA1, KCNJ14, ITGB5, NIPBL, UGT2B15, PPP4R3A, RSRC1, ALDH3B2, N4BP2L1, DOP1B, CLEC4M, SENP6, UBE2A, ELF1, SLC27A6,
RIGI, LAMTOR2, XAF1, RASA4, TFAM, IFIT1, SUMO1, TDRD7, WASF3, ZNF224, FZD6, SLC45A2, DDIT3, ALDH1L1, WASHC5, SLCO2B1, HERC5, BUB1, RAF1, NCF4, MAPK8, CCR2, C3AR1, DR1, EVI2A,
ARHGEF6, MACROH2A1, CSF1R, UIMC1, SCD5, GOLGA8H, ATP8B4, SMG8, GNA13, NIPAL2, WRN, FUBP1, ZDHHC11, NCKAP1L, TAF1, SERHL2, KIDINS220, TNRC6B, CLEC2B, SMARCD2, AADAC, MC4R, MOGAT2, ZNF286A, SAMSN1,
MTF2, ASPM, PIK3C2G, RHOH, BNIP2, STK17B, EIF3M, PNMA8A, PLA2G4C, HDAC6, GPNMB, ATP6V1B2, MEF2C, ADAMDEC1, MAX, SIKE1, FCGR2A, GATM, OXTR, TEX2, BCKDHB, DCAF7, GABRB1, AIF1, SYF2,
ZNF75D, HMGB1, RPGR, EFCAB14, RIMBP2, PUM1, MOB4, MFF, HPS5, RBM4B, ZNF277, IFI16, SCPEP1, PUM2, SH3BGRL, BBX, IRAG2, SETX, TNFRSF11A, RPL18, MEFV, SCP2, VEZT, HHEX, TAF12,
MELK, RPS6KA5, ST3GAL6, TNFAIP8, MTFR1, PROS1, BLCAP, STK25, ATF6, ENY2, RAB14, CHST5, ZNF195, MED1, ZNF816, CDC50A, RNF146, PEX2, LHX6, SMG1, GLE1, GJA1, GPHN, DCTN4, USH1C,
AK4, EYA3, NECAP2, RPS6KB1, CCR1, AHSA1, HSPA13, DERL1, UBE2H, PHF21A
